Organism: Homo sapiens
Source: Enrichr library LINCS L1000 Chem Pert
Set type: genes differentially expressed after treatment with a drug or compound
Resource: https://clue.io/

Up-regulated or higher (39):
CDC25B, LSM5, THBD, BTG3, GJA1, STEAP3, CHI3L2, MYO1B, CLTB, TIPARP, PRSS23, ADA, H2BC12, PLK1, RAB4A, MALL, ARPC1A, REEP5, FAM50A, H1-2, INHBB, FOLR1, AK1, RAB5IF, CENPE,
CHI3L1, DCPH1, FAS, STOM, JPT1, LTF, GPX3, CTSL, LAMA3, DLC1, MAPK6, HSPA6, SLC25A14, RHOBTB3

Down-regulated or lower (46):
- ALDOB (aldolase, fructose-bisphosphate B)
- GATA6 (GATA binding protein 6)
- FBLN1 (fibulin 1)
- IGFBP5 (insulin like growth factor binding protein 5)
- RGS2 (regulator of G protein signaling 2)
- IFI16 (interferon gamma inducible protein 16)
- TUBA1A (tubulin alpha 1a)
- IFITM1 (interferon induced transmembrane protein 1)
- OLFM4 (olfactomedin 4)
- MYRF (myelin regulatory factor)
- S100A9 (S100 calcium binding protein A9)
- CDC45 (cell division cycle 45)
- MYB (MYB proto-oncogene, transcription factor)
- XIST (X inactive specific transcript)
- OAS1 (2'-5'-oligoadenylate synthetase 1)
- PRUNE2 (prune homolog 2 with BCH domain)
- IFI6 (interferon alpha inducible protein 6)
- NIPSNAP1 (nipsnap homolog 1)
- FHL1 (four and a half LIM domains 1)
- PCK1 (phosphoenolpyruvate carboxykinase 1)
- CRISP3 (cysteine rich secretory protein 3)
- GATA2 (GATA binding protein 2)
- KCNMA1 (potassium calcium-activated channel subfamily M alpha 1)
- CRYBG1 (crystallin beta-gamma domain containing 1)
- MYC (MYC proto-oncogene, bHLH transcription factor)
- PKD2 (polycystin 2, transient receptor potential cation channel)
- LOXL1 (lysyl oxidase like 1)
- TNFSF10 (TNF superfamily member 10)
- CAMK2N1 (calcium/calmodulin dependent protein kinase II inhibitor 1)
- PLAT (plasminogen activator, tissue type)
- CRYM (crystallin mu)
- DUSP6 (dual specificity phosphatase 6)
- SH3BGRL (SH3 domain binding glutamate rich protein like)
- SESN1 (sestrin 1)
- NEDD9 (neural precursor cell expressed, developmentally down-regulated 9)
- IFITM2 (interferon induced transmembrane protein 2)
- SEL1L3 (SEL1L family member 3)
- STMN1 (stathmin 1)
- ECH1 (enoyl-CoA hydratase 1)
- PTGIS (prostaglandin I2 synthase)
- GATM (glycine amidinotransferase)
- GALNT12 (polypeptide N-acetylgalactosaminyltransferase 12)
- MBNL2 (muscleblind like splicing regulator 2)
- SCGB1D2 (secretoglobin family 1D member 2)
- SPARC (secreted protein acidic and cysteine rich)
- IFI44L (interferon induced protein 44 like)

Gene set: LJP006 HT29 24H-KIN001-043-10
